Set: Mediated Microrna Arm-Imbalance Gastric GSE133629 2
Species: Homo sapiens
Database: Enrichr library RNAseq Automatic GEO Signatures Human
Study: GSE133629
Set type: genes differentially expressed between conditions of a GEO RNA-seq study

Up-regulated or higher (250):
ABHD14A-ACY1, AC006538.4, AC008522.1, AC009133.22, AC011330.5, AC024592.12, AC083899.3, AC096949.1, AC241377.1, ACY1, ADCK5, AF011889.5, AGAP12P, AL034550.1, AL589743.1, AMIGO3, ANAPC11, ANPEP, ANTXR2, AOX1, APC2, ARHGDIB, ARMC5, ARNT2, ATXN7L2,
B3GNT3, B4GALT7, B9D2, BAIAP2L2, BAIAP3, BCL2L2-PABPN1, BOLA2, BORCS8-MEF2B, BRSK2, C1QTNF12, CAMK2N2, CARMIL2, CC2D1A, CCDC107, CD163L1, CEMIP, CENPBD2P, CERS1, CH17-431G21.1, CH507-9B2.1, CIDECP1, CKMT1A, COL13A1, COL6A1, COL6A2,
CPLANE2, CREB3L1, CRY2, CRYBB3, CSF1, CSPG4P10, CTC-260F20.3, CTD-2132N18.3, CTD-2583A14.10, CTD-3138B18.4, CTXN1, DENND6B, DGAT1, DGKQ, DIABLO, DIPK1B, DNAAF3, DNAL4, DPM3, DPYSL4, DYRK1B, EDN2, EFNB1, ENKD1, EOLA2,
ERVMER34-1, ETV4, EVPL, FAHD2CP, FAM156B, FAM229B, FAM241B, FAM24B, FBXL8, FCHO1, FIBP, FNDC10, GAPDHS, GAS6, GBA1, GCAT, GCKR, GJB3, GNB2, GPR3, GPR39, GPSM1, GUSBP4, GUSBP9, H2AC25,
H2BC20P, H3-7, H4C15, HAUS7, HDAC10, HERC2P2, HOXA1, HSPA6, HYAL3, IL15RA, IL7R, INKA1, IRF7, JOSD2, KLHL26, KPTN, KRT16, LA16C-60H5.7, LAMC2, LBX2, LCP1, LENG8, LHFPL6, LIME1, LLNLR-271C9.1,
LRRC46, MAMDC4, MCRIP1, MEGF6, METTL27, MFSD2A, MOB2, MRPL55, MTX1, MYH15, MYZAP, NDUFS7, NSFP1, NTHL1, NUDT14, NUDT16L1, NUTM2A, NUTM2E, OPLAH, P2RY11, P2RY2, PADI3, PARD6A, PARP10, PDE2A,
PEDS1-UBE2V1, PEMT, PGLS, PIERCE1, PLCD1, PLK3, PMF1-BGLAP, PMS2P3, POC1B-GALNT4, PRH1-PRR4, PRR5, PRRG2, PRTN3, PRX, PSCA, PSD, RAB3A, RABGGTA, RAC2, RDH16, RFX1, RHBDL1, RIPK4, RP11-1415C14.3, RP11-15H20.8,
RP11-235E17.2, RP11-295K3.1, RP11-343C2.11, RP11-468E2.2, RP11-474G23.1, RP11-514P8.6, RP11-529K1.3, RP11-544M22.13, RP11-834C11.7, RP11-98J23.2, RP5-994D16.12, RPL10, RRN3, RTBDN, RUMY2, RUMY4, S100A9, SAMD10, SCAMP5, SCRN2, SELENOM, SEMA7A, SENP3-EIF4A1, SETD1A, SH2B2,
SIPA1, SIRT6, SLC16A5, SLC2A3, SLC35E4, SLC45A3, SLC75A1, SNPH, SPATA2L, SPINK4, SPRY4, SPSB3, ST20-MTHFS, STARD10, STX16-NPEPL1, TBC1D25, TBC1D8, TCAF2P1, TGM1, TGM2, TLX3, TMED1, TMEM205, TRAPPC6A, TREM1,
TRPM2, TRPM4, TSPAN1, TTLL11, TUBAL3, TUBB3, TVP23B, TVP23C-CDRT4, U2AF1, UBTD1, UCN2, ULBP3, UPK3BL1, USP20, VGF, WDR27, WDR83, WFDC3, XXBAC-BPG246D15.9, ZBTB17, ZNF185, ZNF205, ZNF784, ZNG1C, ZNHIT2

Down-regulated or lower (250):
CAMK2N1, PLA2R1, CLEC17A, LGSN, SPARCL1, MT-ATP8, AC026348.1, CTC-295J13.3, KALRN, RP11-603J24.9, STOX1, ACTC1, TMEM170B, SLC6A4, GDF5-AS1, NFE2L3, KCNJ2, JAZF1, C4B_2, PLG, PCDHA10, ZC2HC1A, LRRC34, RP11-298I3.5, GNG7,
TUBA1A, CADM1, AC069368.3, FBXO43, RHOH, MAGEB10, CTSO, CCDC138, LRMDA, PDE1B, IFI6, GJB7, RP11-641D5.1, RPL13P12, ZNF177, TMOD1, FGL1, FLRT3, NRCAM, IGSF10, SLC36A2, MTCO1P12, NPL, CTC-487M23.8, RP11-111K18.1,
ZNF709, TAFA2, NPIPB6, ANKRD30BP2, AC129778.2, AC068533.7, GUCY1A2, AC017081.3, RP11-277P12.6, MZB1, COL3A1, CCND2, LRRC55, RP11-213G2.3, AC017081.1, SRRM4, AFF3, TMEM52B, CTC-303L1.1, PAK3, NSRP1P1, MYT1L, GPR151, OLFM1, GALNTL6,
SCOC, AACSP1, GRIA1, RP4-569D19.5, MAFB, AC069063.2, CYP24A1, HERC2P4, RP11-153M7.3, MSR1, FAM107A, SLC22A11, ZNF829, LDB3, ASB14, OTOGL, TRPM3, TNFSF10, LRRCC1, SOX11, TRPC5, CEACAM5, CTD-2124B8.2, CCDC28A-AS1, JAKMIP2,
SOX9, RP11-211G3.2, PNMA8A, CA6, BCORP1, OGN, CD74, HRG, NCALD, RIC3, INSYN2A, STON1, RP11-466H18.1, KRCC1, FAM89A, FNBP1P1, PRG4, RGPD2, RP11-548H18.2, APOBEC3B, SLX1B, HOXC4, RGS16, ANKRD20A4P, TAS2R14,
RP1-37M3.8, AKR1C1, POU3F2, STOX2, OLR1, EGR1, CALB1, CLEC4C, CTD-2349B8.1, KCNAB1, ALDH1L1, NECTIN4-AS1, PRSS56, SYNJ2BP-COX16, MRLN, GCSHP5, CTD-2521M24.4, RP11-157K17.5, SLA2, CPLX3, ANKRD20A11P, KCNRG, RPS3AP26, LPAR4, TNR,
H2BC11, HMGN5, KCNH2, LUM, DDX25, OR7A17, PRUNE2, LRRN3, CDC20B, SPATA9, SLAMF6, DLX4, FAIM2, PRRX1, GRAMD4P3, NMI, AARD, YY2, EML5, SLC60A1, GLYATL1, ST8SIA4, PIK3AP1, TM6SF1, PRXL2C,
AL109923.1, LIMS3, HLA-DPB1, HSD17B13, EGF, HEPHL1, RP11-583F2.1, CNR2, MIR9-1HG, IGFBP5, RND1, SPINK13, MICAL2, GJD4, AC006042.8, SLC8A3, FOXQ1, RIMS3, GABRA2, PLIN1, KCNE1, OPRK1, SESN3, RP11-51L5.5, SLC22A16,
ANGPT1, LAMP3, AC005943.2, ZNF969P, RFXAP, BLOC1S5-TXNDC5, UQCRHL, IL2RB, GABRQ, RP11-366M4.11, TMEFF1, KLRC2, RP4-613B23.5, RP11-611O2.3, MAS1, TMPRSS12, RP11-228M15.1, SYCP2, PSMB9, AC013264.1, BTBD8, GALNT15, OSTCP1, SPDYE15, PRKCB,
FAM13C, HHIPL2, ZCWPW2, AC110615.1, GTSF1, HSD17B7P2, FGF18, LMAN1L, ANKRD20A8P, KLRC4-KLRK1, CRYAB, SLC9A4, CCDC198, FOLR1, PPM1N, MYH4, TLR2, SUGCT, CTC-429P9.4, RARB, TYRP1, SYCP3, SOX2, RP11-26J3.4, CNN1
